# K562 RAMELTEON 100NM 24H

Organism: Homo sapiens
Source: Enrichr library Sciplex Drug Perturbation Signatures 2025
Set type: genes differentially expressed after treatment with a drug or compound
Resource: https://jaspar.elixir.no/

Up-regulated or higher (498):
TBC1D14, SCFD1, PIP4K2A, BMAL2, KCNQ5, PRPSAP1, SLC38A12, TYW1B, CSNK1A1, CBX5, CTDSPL, SPC25, GOLGB1, RERE, PFDN5, SFT2D2, NRIP1, ZFAND3, ZYG11A, RAPGEF1, UPF2, LRIF1, ZZZ3, FOXJ3, AGO4,
ALG8, SLC30A5, INTS7, LMNA, SHLD2, NUP54, ZC3HAV1, CEPT1, SLC38A6, CPEB4, CXXC5, LDAH, STT3A, PRKAR2A, DCAF7, ETF1, ELF2, RARS1, AGAP1, MZT2A, CLIC2, CMSS1, QSOX2, GTPBP4, RCOR1,
WBP4, CA8, MCM3, SRMS, STAU1, BTNL9, CSDE1, SLC25A13, SUPT16H, FGGY, RPL4, PPP2R1B, KEL, ERC2, PMEPA1, NPHP4, CEP85L, INTS4, PAPOLA, CERT1, TBL1X, FNBP1, MEIOB, PTK2B, PACS1,
CDK8, DENND1B, HECTD1, NUMB, CPSF6, CAMSAP2, SMC6, GPATCH2L, GRIN2D, SUMO2, TTC17, LIMD1, GALM, LIMA1, PGPEP1, STRN3, RPS5, SP3, KIF2C, GALNT10, VPS35L, PAXBP1, UBE2N, AFG2A, VPS72,
ZNF566, FYCO1, RBFOX2, IVNS1ABP, SLMAP, TCAIM, TXNRD1, PTEN, AIFM1, PRPF3, FGF13, SIK3, CDH12, RORA, SCAND3, CUL3, SATB2, RICTOR, XYLB, REXO5, CPED1, RBM3, MPHOSPH9, EMC3, STX8,
UBA6, SRSF4, FAT1, PLEKHH2, UBE2B, STRBP, LRRC61, RLF, DLG1, ASXL2, BRIP1, CEP350, ERBIN, ANKIB1, SHCBP1, PRKACB, RNASE1, ATP6V0A1, NCAPG2, MALSU1, ACTG1, DST, PXDN, SF1, LRRC4B,
ADD1, RPL23A, NDUFAB1, CFDP1, KRT19, STAU2, SMARCC2, CSPP1, SLC44A5, EIF3I, OSBP, CCND1, MGME1, MCM6, ATP1A4, SORBS1, LRPPRC, HBS1L, TSPAN5, KPNA6, NRDE2, ERO1B, RNF213, BCLAF1, PHACTR4,
ARID1A, RC3H1, XKR3, DCAF6, GTF2I, SPTB, E2F3, PIAS2, TOP1, PSMD7, GPCPD1, THRB, NUCB2, OSBPL3, EHBP1, TP53BP1, MARCHF3, SRP72, RPAP2, NFATC2, DOCK9, ATP5PB, PPM1E, ANKRD11, SKA2,
PKN2, TUSC3, ST6GAL1, SLCO2B1, RB1CC1, INVS, PSME4, RNF34, RAB27A, TPT1, PRAME, MAST4, DDHD1, KAT6A, TMEM165, KRT18, AARS1, SYCP2L, TXLNG, NR6A1, ARHGAP35, CMIP, SORCS1, ACADVL, PTPN7,
CUX1, EEF2K, DCUN1D4, SKIL, ABI1, PPDPF, USP32, RSRP1, GNAS, CCDC91, TRA2A, RREB1, STRN, DYM, TULP4, SRGAP2C, DMD, ARID4B, SPATS2, BIN3, CEP290, FRYL, SLC10A7, ANXA11, SMURF1,
WDHD1, GPC5, ZGRF1, MEIS1, MACROH2A1, ERICH1, RIOK2, NQO1, SEC24A, KIF1B, ZNF106, MCM4, PCBP2, APPBP2, SEPTIN6, CEP250, GMPR, PNISR, VTA1, FBXW11, PPP1R12A, B4GALT5, ABL1, ACER3, TMEM38B,
CACUL1, EZH2, THOC2, ELK4, PARD6B, GON4L, BRD4, BTBD9, DCAF5, EVL, NPAS3, RAB8B, FAM184A, CENPP, SLC7A1, CFAP36, GSTCD, MAST3, GRAP2, RABGAP1L, SHPRH, SAMD4A, CCNY, DAD1, PI4KA,
ZCCHC7, EEF1A2, WAC, TP53BP2, CALN1, MIMS2, NPLOC4, ITPR2, ATXN2, SASH1, PHGDH, GALNT5, ZMYM4, DIAPH1, FRMD8, SLC35F5, LSM14A, ASAP2, ESR1, VPS53, PPP6R3, SS18L1, HIC2, CLN8, NFIB,
PSMA5, ASH1L, NUDC, XRN1, ADAMTS3, SIMC1, SPOP, FLOT1, CCDC125, LLGL2, STYXL1, ANK3, CNTN5, POLK, PPM1G, RFX7, AGO3, TPCN1, TESK2, SOD1, WAPL, SNX4, MFGE8, TYW1, KRT8,
RASSF3, SAPCD2, SMCHD1, ABHD18, TBC1D32, CNKSR3, LUC7L3, DOCK8, USP42, PHF21A, GDE1, ACBD6, CFAP161, PTBP2, YIF1B, NFX1, EXOC6B, PCDHB16, CHML, ZNF3, MSR1, GABRG3, ASCC3, RESF1, CHPT1,
MAPK1, ASAP1, BICD1, INTS9, MAN2A1, SLC25A16, HS2ST1, PPIG, UBE2D3, ACTR2, ALS2, TRPS1, XRCC2, CNOT1, CADM2, TUT4, ATXN7L1, CALU, CMC4, AFG1L, GSE1, ZFC3H1, ZRANB3, TXNDC12, NFATC2IP,
PIGL, DEPDC1B, BRAF, AGAP3, USP54, NT5C2, RRBP1, SERGEF, SH3BGRL, TBC1D5, LARP4B, ABO, BCAS3, MKLN1, EIF3M, SMAD3, PDE3B, MAP3K5, BRD1, EPB41, ZFPM1, PSMD8, ELP4, MAP3K20, S100A10,
ZNF217, OSBPL9, LRBA, EXPH5, EIF3J, LIN9, CLIP1, STXBP5, ORAI2, GTF2F2, PRKRIP1, NSMAF, ZYG11B, EPC1, ZNF195, CCDC47, MAPRE3, SNX9, MRPS18B, SRPK2, LUC7L, MAGOHB, UBE2L3, ATRX, EFR3A,
GMDS, OLA1, CSNK1D, FTL, ANK1, KSR1, RAD51B, CDK5RAP2, ARID3A, TRIM37, MKI67, TAPT1, NUP155, RPRD2, COP1, MED4, POM121C, TLK1, HMBOX1, TFPI, PLAGL1, MYLIP, SQSTM1, GTF2IRD1, GRSF1,
UBE2H, CEP57L1, PDPK1, MECP2, HIPK2, ETFDH, CTNND2, COCH, EPHB4, AKAP9, NCAM2, CLIP2, TNRC6B, GALNT6, PIK3C2A, CCDC138, UFD1, RUNX1, RNASE3, RPS23, SERF2, TRA2B, ARHGAP11B

Down-regulated or lower (500):
UCHL5, NAA50, STAG2, TNPO2, HCFC1, IBTK, MTHFD2, UBE2R2, DCAKD, EIF2S2, HSD17B11, PRPF8, RFX2, RPS28, NONO, PPM1H, ANTXR2, HSP90AB1, RANBP9, MMAB, TSEN2, PARG, MAN1A1, TMEM209, RSRC1,
SETDB2, HEATR1, CLASP1, CELF1, NPM1, RRP36, HDAC2, SNAP29, BPTF, TUBB, HECTD4, SSX2IP, SON, CEP192, SIL1, TPST2, TOP2A, TMBIM6, MARCHF6, FCHSD2, PARN, HSPA5, EIF1, SINHCAF, TAOK1,
RPL7L1, CPSF4, ATAD5, HSPA4, REV3L, CLIC4, WWOX, RPS2, CDK13, JAK2, HBG1, ZC3HC1, BTBD7, RNF168, OPA3, IARS1, RFWD3, USP9X, TPX2, NDUFAF6, PKD1, RPL13A, HNRNPF, DDX17, MAZ,
PTDSS1, TASOR2, CHD3, ERCC3, DIDO1, ATF7IP2, SORT1, UTP18, ILRUN, MBNL1, ESCO1, WDR43, ZBTB11, HNRNPU, ZNF83, NAA35, FBXO17, GRAMD1A, RB1, PSMB3, LDLR, SFXN5, MBD5, RPS3, ARHGAP21,
MACF1, CAPZB, LYRM2, MTHFR, BOD1L1, CD81, SAFB, ECD, DNAJC2, MAP3K4, CUL5, PPP2R5E, G3BP1, RPL23, SLC29A2, SLC25A42, BAZ1B, MEIS2, ZDHHC5, SERINC3, TOMM20, NUP210, VRK1, GAPDH, P2RX1,
SUMF2, PRC1, MACO1, HMGCR, RHBDD2, PUM1, UBR4, KMT5B, ZSCAN5A, GCC2, YES1, CEP83, MTCL2, MPRIP, DDX56, POTEF, MCFD2, HYCC2, RPS19, ACLY, LAPTM4B, RHOT1, ENO1, NASP, RAB28,
MAP4K4, FBXL13, LIMS1, DDX6, TIAM2, TMEM168, RNF24, MAP4, RIPOR3, MINPP1, DLAT, PAICS, PRMT5, RPL27, ASPH, CALR, CHCHD3, EXOC4, DNAJC3, BIRC6, ATP2A2, IMMP2L, SLC25A43, CCDC7, EIF4G2,
SLC39A11, SND1, MUSK, LARP4, STRIP2, GCLM, KNL1, PDE4DIP, FBXO28, FLNA, LMBR1, USP45, TRIM27, EIF3A, FASN, PPIB, TIMP1, EFTUD2, MNAT1, UBXN4, RALY, KDM2A, TFCP2, CEP57, EPRS1,
SDHAF3, KCTD11, RMDN3, BICD2, WRN, GATAD2A, RIC8B, FOXO3, MACC1, BCL2L1, KPNB1, SOAT1, RPLP2, USP34, TNPO1, CIAO2A, MAP4K3, UBE2J2, SOX6, CR1L, FHIT, PPIP5K2, SLC25A12, H2BC8, CYB561,
SSBP2, LTBP1, SAMSN1, ZDHHC14, CTSH, NMU, BCCIP, SLC39A10, YARS1, ADAT2, PRKCB, GOLGA4, ZNF407, PRKDC, PRDX5, SRSF11, FAM13B, FBXW8, SLC25A3, LARP1, SPTBN1, P4HB, HS3ST3A1, NUDT3, CTSD,
LAMP2, AFF4, KIF13A, PROC, ZNF638, GGA2, CNNM2, EIF3H, PDIA6, FAM117A, CERS6, SCAP, RAI1, SCAF11, HLCS, CANX, TUBA1C, EXOC6, QSOX1, ETFA, UGGT1, NT5DC3, GNPDA1, ZDHHC20, DHCR7,
FAM171A1, SLC25A37, IGF2BP3, HADHA, TBC1D22A, AKR1C1, EIF4G1, TNRC18, ARFIP1, ZKSCAN1, BTAF1, AGPAT5, ADNP, SCLT1, FDFT1, CHST11, HACD3, KIF20B, CLCN3, CDCP1, MEF2C, MRPS25, ELAVL1, STAT5A, GIT2,
VAC14, NOL9, COMMD10, TET1, KARS1, IP6K1, UBL4A, VCL, TCF20, SLC66A1, COPA, RAB3GAP1, DNM2, RPS18, PABPC1, ACO2, RAB6A, ADGRV1, MBD4, CAB39, CD46, DCTN4, SNRNP200, FDPS, PPP2R2A,
HMGCS1, LRPAP1, TFR2, DCAF12, LRRC8B, RPL19, MYH10, ZNF24, EIF5AL1, REV1, GPBP1L1, DHDDS, LBR, SLC6A6, TBL1XR1, HSP90AA1, DPH5, HSP90B1, CORO1C, FOXK2, HNRNPM, ZNF654, TXLNA, PRKCSH, MAPK6,
GART, FAU, CAPNS1, ANP32A, AP2B1, PPARD, NIBAN1, UBE3C, SACK1A, CRLF3, FNBP4, ATP6V1A, GSPT1, COA7, SMG6, ABCC4, UBR5, MAGI3, GSTP1, POLR1A, MICU1, LUZP1, TRIM24, ELOVL6, YARS2,
UBN1, CHD6, ALDH1A2, SPATS2L, TBCD, AOPEP, ZNF292, GORASP2, DEK, EIF5B, PCMT1, FARS2, ZCCHC14, EPS15, RPSA, MMS22L, RPLP1, ARL15, ARHGEF12, NR3C1, APRT, TERF2, PPP5C, WDR11, CHCHD2,
PRKAA1, RHAG, LYN, MDN1, YEATS2, KIF2A, SCD, BSG, DPP9, RBBP6, BID, SETD5, CRPPA, RC3H2, GOLGA3, HMGA1, SLC25A1, RHEB, LSG1, HSPG2, CEP170, UBE2D2, DDX46, METTL15, ACSS2,
TIMM17A, SCAF4, WNK1, R3HDM1, TAF15, CRKL, RAB1A, GLUL, AGO1, CS, PDSS1, NCKAP1, WDPCP, VPS13D, CCT6A, PKP4, EIF4EBP2, NUP214, AFMID, CNOT6L, MYCBP2, NLK, SLC25A25, DARS1, ACSL3,
MYB, HMMR, GEMIN5, LNPK, SLC25A21, TOMM40, NDUFS1, NOL8, CCAR1, PRKCA, RPN2, PLIN4, RAP1A, IMMT, HUWE1, XRCC5, HBG2, ZMYND8, BLTP2, PDCD7, SLC5A6, CHD4, SUZ12, ADD3, SMARCC1,
NCR3LG1, DYNC1LI2, TPR, SSR1, RPL28, AATF, KMT2C, ADGRB3, KDM5A, UBAC1, ABHD2, ALG13, PPP1R9B, DNAJC16, CDC7, ANLN, NIPSNAP2, PTPRJ, NOC2L, FANCD2, VWA8, CCDC88A, PCM1, URB1, CHD8
